CRCGN015_MCF10A_48H:A15
Homo sapiens, Harmonizome dataset Carcinogenome Chemical Perturbation Carcinogenicity Signatures

2-amino-5-(5-nitro-2-furyl)-1,3,4-thiadiazole 10.72 um perturbation at 48 h in MCF10A (Carcinogenome)

Set type: small molecule perturbation
Association: gene-small molecule perturbation associations by differential expression of gene following small molecule perturbation
Measurement: gene expression by L1000 assay

Increased expression (40):
HYOU1, PACSIN3, CCNA1, PAPPA, PIK3C3, ABCB6, PSMD14, MYLK3, NMRK2, TGM3, COX6A2, CAV3, FPGS, ACTN2, PRR16, TRPV4, SERPINA10, DUSP13A, MYOM1, LCN1, MNMIP1, IFNB1, KCNQ4, HSPB7, ENO3,
CSRP3, PDIA5, KRT3, CES1, TREH, SKA1, SORBS1, P2RY10, SLC35C1, PAX9, MOK, GTF3C5, IL17B, SYNPO2L, PRR15L

Decreased expression (24):
SNX7, IGFBP7, ANXA3, MT2A, REEP5, VIM, LDHB, IFI27, GTPBP8, UTP14A, SPINT2, ATP9A, KDM3A, MKNK1, PIK3R4, MELK, BAG3, EIF2D, SLC35A5, VPS54, FZD6, FSTL1, TARBP1, APBA3
